Organism: Homo sapiens
Source: Harmonizome dataset PerturbAtlas Signatures of Differentially Expressed Genes for Gene Perturbations
Set type: gene perturbation
Association: gene-gene perturbation associations by differential expression of gene A following perturbation of gene B
Measurement: gene expression by RNA-seq

Increased expression (1):
- IL2RA (interleukin 2 receptor subunit alpha)

Gene set: Perturb_9188_OE_IL2RA_SRP105197
OE perturbation targeting IL2RA in HuT78 cell line (Study accession: SRP105197) (PerturbAtlas)
